# BE-38-UW72_0.01uM

Organism: Homo sapiens
Source: Harmonizome dataset NIBR DRUG-seq U2OS MoA Box Gene Expression Profiles
Set type: drug perturbation
Association: gene-drug perturbation associations by differential expression of gene following drug perturbation
Measurement: gene expression by RNA-seq

Dose=0.01uM (Novartis)

Increased expression (222):
RPL28, RPL37A, RPS18, LSM7, COX8A, RPS15, OAZ1, NDUFA11, LGALS1, RPLP2, PTRHD1, NDUFB10, UBC, RPL18A, ENAM, ROMO1, TIMP1, GPC1, PPDPF, TRAP1, RPS5, NDUFA3, KEAP1, SNRPB, HMGA1,
RPL15, UCK2, PHPT1, SEC61A1, LMNA, SELENOW, EIF5AL1, CDC20, HYAL2, APEH, MFAP2, BCAR1, CST3, RHOG, AP2S1, MRC2, SNRPA, BLVRB, MBOAT7, NDUFA13, HSPB1, AXL, FAU, RPP21, NDUFV3,
P4HB, C12orf57, ECHS1, COX5B, TBCB, RPS27, CD81, THOC6, SSR4, KRT17, NCSTN, MANBAL, MMP14, POLR2L, PLEC, ECI1, RBM38, PRRX2, ATOX1, MLF2, SNRPD2, RPL31, HSD17B10, SNX8, METRN,
PRAF2, WASF2, SSNA1, PRR11, YDJC, DNAJB12, MFGE8, ZNRD2, COX6B1, TMEM9, PPP4C, MAP7D1, TPM2, PEX14, FIBP, OLFML3, ADRM1, ATP5F1D, POLR2E, SPRR2D, YIF1A, CCND3, LSR, CIB1, TAGLN2,
ISG15, PCOLCE, AURKAIP1, S100A6, PFDN6, RAD9A, TK1, CADM4, FTL, MVP, POLD2, LMF2, ZNF740, TSC22D4, PIDD1, NF2, NDUFB7, EHD4, CTSD, SENP1, BUD31, NOC4L, RRP9, SCAND1, EIF4E2,
RABAC1, LTBR, FAAP20, UBA52, PLEKHJ1, ZMPSTE24, MAPK12, TRAF7, PRKCA, TUBB, GDI1, CALR, TIMM17B, VPS28, PLXNB2, NPPC, TNRC18, ERG28, GNA12, ATP5ME, UBTD1, GNG5, GAPDH, GSTP1, IMPDH2,
SHISA5, PRPF8, TMEM109, PSMB3, CDC34, MKI67, CORO1C, PSMD1, C1QL1, ZDHHC8, PEF1, GNB1L, CDC37, FDFT1, ABLIM1, RPL18, CAPNS1, MICOS13, YLPM1, PPP1R9B, CCT7, NT5DC2, IFI16, SPNS1, GNA13,
PKMYT1, PLEKHG3, ANLN, PAFAH1B3, SLC35A4, TEDC2, EHD2, FOXJ2, ZNF316, FBXW5, RNASEK, NDUFA9, PRDX2, MRTFA, CARM1, HGS, MOV10, MAPKAPK2, PTOV1, NUCB1, COPZ1, EPHB3, BOP1, FSD1, AGTRAP,
CYB5R3, NCLN, ELFN1, SCRT1, RHOF, C19orf81, C1orf198, AP1S1, BSG, DENND10, HOMER3, PLIN3, SGTA, SMARCD2, CST5, RNPEP, ARL2, TRIM27, CAMK1, SRMS, TMEM214, SSC4D

Decreased expression (605):
NDUFAF8, DHRS2, HNRNPAB, ILF2, ACTG1, RPL11, RBM3, RPL27A, PSMG3, DYNLL1, EEF1A1, PGM1, CALD1, RTF1, LAMTOR5, EIF1, MTCH1, SNRPC, S100A10, PGK1, NME1-NME2, RPL34, RPS17, SPPL2A, NAA40,
NPM1, RPL23, MAGEA12, RAN, ATP5PF, PABPC4, RPL4, GNAS, SRSF9, NFIB, CHCHD1, TUBA1B, RPS4X, FTH1, FKBP3, UBE2E3, CHCHD2, NCBP1, BEX2, TARDBP, RPL9, XPNPEP3, MAGEF1, PDF, PRAME,
CRELD2, TMEM230, TUBA1C, RPS27A, RPL12, ZDHHC4, COX7A2, SDHA, MPLKIP, RPS12, EBNA1BP2, NUP85, PROCR, PTCD3, DDX5, TMED10, RPS20, ERH, TRIR, NBEAL1, RPL35, MPV17, CMSS1, RPL30, NACA,
RPL3, TPT1, GHITM, EIF3F, PCBP1, ARF6, CLPTM1L, HNRNPM, MAGEA4, MRPS35, WBP11, MRFAP1, MAGEA3, LAYN, COX5A, EEF1D, TMA7, PCMT1, RPS23, XAGE1A, YBX3, RPL7, HSBP1, ANAPC7, HNRNPD,
ITGB1BP1, ATP6V0C, RPL6, EIF4G2, HINT1, TOR1B, RSL24D1, ST13, ZNF358, SEC13, SEC61B, RPL7A, MN1, MRPS7, CCT6A, RPL5, JTB, RACGAP1, MRGBP, PSMD9, CIAO2A, SRP14, CCDC142, ZNF207, GGT1,
NDST2, BLMH, ATP5PD, LRRC37B, PXMP2, ARL2BP, RPS8, YWHAQ, WDR45B, PJA1, MELK, C8orf88, SDF2L1, ANP32B, KRT10, RPS3A, HNRNPA2B1, EIF3H, CD63, PSMC5, CDIPT, RAB32, CMTM3, HRNR, POTEF,
DNMT1, ARCN1, HNRNPA1, FTSJ1, PSMB1, FSTL1, PSMD8, HOOK2, MPC2, RPL27, RPL19, FHL2, PPY, ATP1B3, COPA, NCBP2AS2, GNPTAB, EIF3I, PSMB5, PFDN1, JPT1, SEC23B, SRSF7, TMED3, SERF1A,
ARL3, TRIAP1, SF1, SRSF2, ARPC1B, C14orf119, TUBA1A, NDUFAF2, UBAP2, LRIG1, JRK, TUBB6, ATP6AP1, TOR1A, CCT4, RPL39L, PCLAF, JPT2, YY1, SDF2, MLLT10, PDIA6, ATP5PB, PXDN, MRPS16,
PSMG2, YWHAE, RPL23A, MON1B, HEBP1, MCM3, HDDC2, COTL1, PARK7, FEN1, OIP5, C1orf216, MRM3, HMGN3, SOD1, FAM53C, TPM1, ISCA1, TFG, SRI, PCID2, IER5, LAMTOR2, ETFA, NUP62,
HDAC1, DUT, SUCLG1, CNDP2, PPA1, NPC2, COX6C, CHMP7, PROSER2, CDK6, RFTN1, MYO10, PRPF38A, WRNIP1, UBE2K, ACAA1, DNPEP, ACYP1, ATP5MC3, WASHC2A, ANKRD44, CUTA, CENPW, NOLC1, COA4,
INTS4, ATXN10, LUC7L2, CCT2, FBXW2, LDHB, RPL36AL, MSH6, ATP5PO, MRPS33, MRPL9, PSAT1, ARPC2, BRD8, ACTN1, SND1, EXO5, TAF7, SRSF4, IFT20, MTOR, SARAF, RNASE3, CYFIP1, FKBP1B,
MIMS1, SPAG5, CSTF3, DPH5, UBAP2L, TMEM14B, ACAA2, RPL8, AK5, THOC7, TAF9, TPMT, IFT122, TMSB4X, FAM229B, BTG2, ATP6V0E1, NUDT19, EIF2S1, DYNLT3, RHOBTB3, NOAZFP, IL11RA, CDC42, PSMA4,
NCF2, PTPN23, MTMR12, EIF3B, AFG3L2, DNAJC5, FAM168B, CRLS1, SAC3D1, STAMBP, THRAP3, KTN1, RPL36A-HNRNPH2, NDUFS2, LAPTM4B, CAV1, SMIM12, TMED9, COPS6, RPL13A, RAB43, RRAGA, DYNC1H1, TMEM14A, SMARCA4,
ZMAT2, VOPP1, RNF7, BEST1, PPIF, RTF2, COPRS, UBL4A, CEBPG, LSM1, MBTPS1, CDKN3, MRFAP1L1, MAGOHB, SNUPN, IGBP1, RPS10, ANXA5, RPS27L, TPD52, DYM, RPS6, MRPS14, NDUFS1, BNIP2,
KAZN, SLC25A21, TFDP1, RNASEH2B, B2M, FNBP1, GTF3A, VPS11, HYLS1, MRM2, SRSF3, CKS2, DAZAP2, PTS, MAGEA1, STMN1, ACOT9, ITGAE, TBC1D20, NDN, DBI, RPL14, STK4, TSPAN3, TPM3,
C8orf76, C1orf122, NNMT, SEC31A, RPS24, ATP5F1E, COMMD1, ARPC1A, COMMD7, SELENOK, RTN4, NCK2, EIF3E, TIPRL, SNF8, NAIF1, RBPJ, OAT, SFPQ, SNX12, NIFK, PEA15, IDS, OCIAD2, KCNMB4,
SLC7A6OS, RPL21, MAGEC1, ISCA2, MCL1, AHCY, SRSF1, CALM2, NUDCD2, RPL29, RPS13, CENPF, PSMF1, AEN, AKIRIN1, FIS1, CREBZF, NECAP2, GLRX5, PEX2, HPS4, RPL36, SFT2D1, LRRC42, ISY1-RAB43,
PSMD2, UQCRQ, ZNF599, CCNY, VBP1, RUSC1, EMC6, RAD51, TRADD, CDK4, MED30, PUF60, YIPF5, NEK2, SLC39A7, SEMA4B, MTHFD2, EIF2D, DDX54, LAMP2, MAP3K7, RSAD1, WAC, SPATS2L, ACAD9,
CD99, MAPK8, NDUFAB1, RPL10L, TRA2B, NKAPD1, HSD17B4, BLOC1S4, GINS2, UQCRHL, PTPRA, SUMO2, DDX17, EP400, NIPSNAP2, GLB1, LUZP1, SRFBP1, MAP1LC3B, PSMA1, ACO1, ZNF346, MRPS2, ANAPC1, FAM32A,
TOMM7, RBM12, MRPL44, PSEN1, TMEM98, PDSS1, PRDX5, TM2D3, PCNA, LYSMD4, MRPS27, RRAS2, PTPRN, CNBP, HMGN1, ATP5MGL, RECK, BCAP31, THAP11, PFDN5, KLHL7, RNF103-CHMP3, DHX36, ID1, USP1,
GPC4, COL4A1, PNPO, CERK, PRDX1, RGPD8, ARL6IP1, BZW1, DNAAF5, SLC43A3, NT5C2, PPM1A, ZNF514, PLBD2, DST, COMMD6, CSDE1, VPS72, XPO1, RAB14, POLR2B, NFKBIA, LSM10, SPARC, CYB5A,
ZC3H7B, CTSL, SLC2A3, CTDSP2, DPP3, VAC14, MTX2, VIM, NDUFB2, HACD3, CLTCL1, MTMR3, DHRS4, ANXA2, ADORA2B, NME2, CDK14, RAB34, BRD7, TXNL4A, TERF2, SELENOH, DERA, MKRN1, APOBEC3B,
DIDO1, APPBP2, XRCC6, DCTPP1, PURB, SRP19, DHX9, HBP1, TFCP2, RELB, LZTS2, PDCD5, PET117, TLK2, CFLAR, PTTG1IP, LRRC49, SCGB1D1, LGMN, CDK5RAP2, PPIA, TTC31, DEXI, GLS2, BID,
XRN2, FBXO22, OSTC, CHD1L, UQCRH, CDK5RAP3, AURKA, RAB11FIP1, CASC3, ATP5F1B, STK16, VPS26A, KHNYN, CDYL2, IFT22, RPS26, PCF11, SLC41A1, MAGEA8, CCT5, RNASE1, RASA3, METTL23, AMFR, RABEP2,
TSLIG3B, DNAJC30, TUBB2B, HNRNPR, LTBP3
